Organism: Homo sapiens
Source: Enrichr library LINCS L1000 Chem Pert
Set type: genes differentially expressed after treatment with a drug or compound
Resource: https://clue.io/

Up-regulated or higher (95):
VWA5A, ANO1, FABP1, F5, FOXC1, CES1, AOC1, SCUBE2, SELENOP, DST, HSD11B2, VAV3, AMDHD2, EREG, KANK1, SORL1, ERAP2, PARP2, MDFIC, PERP, APOB, HOMER1, ISG20, BLNK, DEPTOR,
MYCN, NHERF1, PAX8, CFB, DSC2, UGT2B28, TMT1A, CARMIL1, HSD17B2, USP34, CA12, ITM2A, PIK3R1, SFRP1, KNG1, EPHA3, ANKRD36B, TAC1, DUSP4, AKR1C3, CYBRD1, ALDOB, SLC67A1, IGF2BP3, SCGB2A2,
ABAT, CELSR2, AREG, BMP2, GATM, MCL1, DHRS2, IL6, TGFA, PEG3, CD44, GOLGA8A, NTRK2, BCL11A, NOS3, LCN2, IL17RB, CTSV, PDZK1, ERBB4, KRT15, TFF3, SOD2, APOA1, DUSP9,
PTCH1, HLA-DOB, BIRC3, IFI27, FGFR3, EZR, ARAP2, DMD, AHSG, SYNE3, MINDY1, F2RL1, SLC16A6, PROS1, PDZK1IP1, CCL20, TJP2, LAMP5, SLC1A1, TBC1D9

Down-regulated or lower (141):
- YARS1 (tyrosyl-tRNA synthetase 1)
- STUB1 (STIP1 homology and U-box containing protein 1)
- FOSL1 (FOS like 1, AP-1 transcription factor subunit)
- COL3A1 (collagen type III alpha 1 chain)
- SERPINE1 (serpin family E member 1)
- IGFBP6 (insulin like growth factor binding protein 6)
- RFTN1 (raftlin, lipid raft linker 1)
- PRDX4 (peroxiredoxin 4)
- C1QB (complement C1q B chain)
- SPINK2 (serine peptidase inhibitor Kazal type 2)
- PTMA (prothymosin alpha)
- BRD4 (bromodomain containing 4)
- SULF1 (sulfatase 1)
- RBPMS (RNA binding protein, mRNA processing factor)
- HLA-DQA1 (major histocompatibility complex, class II, DQ alpha 1)
- TYMS (thymidylate synthetase)
- CBS (cystathionine beta-synthase)
- ATF4 (activating transcription factor 4)
- STAB1 (stabilin 1)
- LCK (LCK proto-oncogene, Src family tyrosine kinase)
- COL1A2 (collagen type I alpha 2 chain)
- FABP7 (fatty acid binding protein 7)
- TARS1 (threonyl-tRNA synthetase 1)
- ACTN1 (actinin alpha 1)
- PCNA (proliferating cell nuclear antigen)
- UCHL1 (ubiquitin C-terminal hydrolase L1)
- TPM1 (tropomyosin 1)
- ADSL (adenylosuccinate lyase)
- CD38 (CD38 molecule)
- MAGED1 (MAGE family member D1)
- FXYD5 (FXYD domain containing ion transport regulator 5)
- ZYX (zyxin)
- ALDOA (aldolase, fructose-bisphosphate A)
- COL5A1 (collagen type V alpha 1 chain)
- EIF3L (eukaryotic translation initiation factor 3 subunit L)
- FSTL1 (follistatin like 1)
- LYN (LYN proto-oncogene, Src family tyrosine kinase)
- H1-0 (H1.0 linker histone)
- MKNK1 (MAPK interacting serine/threonine kinase 1)
- AP2M1 (adaptor related protein complex 2 subunit mu 1)
- TAGLN2 (transgelin 2)
- VAT1 (vesicle amine transport 1)
- RAC1 (Rac family small GTPase 1)
- CTSL (cathepsin L)
- TARP (TCR gamma alternate reading frame protein)
- SPARC (secreted protein acidic and cysteine rich)
- VSIG4 (V-set and immunoglobulin domain containing 4)
- PKM (pyruvate kinase M1/2)
- CEACAM6 (CEA cell adhesion molecule 6)
- EEF1D (eukaryotic translation elongation factor 1 delta)
- CLIC4 (CLIC family member 4)
- H2AZ1 (H2A.Z variant histone 1)
- COL6A1 (collagen type VI alpha 1 chain)
- FGG (fibrinogen gamma chain)
- EIF4EBP1 (eukaryotic translation initiation factor 4E binding protein 1)
- ADGRG2 (adhesion G protein-coupled receptor G2)
- MAP1B (microtubule associated protein 1B)
- BEX3 (brain expressed X-linked 3)
- COPA (coat protein complex I subunit alpha)
- YBX3 (Y-box binding protein 3)
- GNAI2 (G protein subunit alpha i2)
- TRMT5 (tRNA methyltransferase 5)
- LSM5 (LSM5 homolog, U6 small nuclear RNA and mRNA degradation associated)
- GNAS (GNAS complex locus)
- CDC20 (cell division cycle 20)
- SORBS3 (sorbin and SH3 domain containing 3)
- SLC25A6 (solute carrier family 25 member 6)
- COL6A3 (collagen type VI alpha 3 chain)
- RBPJ (recombination signal binding protein for immunoglobulin kappa J region)
- RPN1 (ribophorin I)
- CXCL12 (C-X-C motif chemokine ligand 12)
- CAP1 (cyclase associated actin cytoskeleton regulatory protein 1)
- HSP90AB1 (heat shock protein 90 alpha family class B member 1)
- FCGR1BP (Fc gamma receptor Ib, pseudogene)
- ID1 (inhibitor of DNA binding 1)
- IGFBP4 (insulin like growth factor binding protein 4)
- TGFBI (transforming growth factor beta induced)
- GARS1 (glycyl-tRNA synthetase 1)
- NDUFA6 (NADH:ubiquinone oxidoreductase subunit A6)
- TAX1BP3 (Tax1 binding protein 3)
- CLTC (clathrin heavy chain)
- B4GALT5 (beta-1,4-galactosyltransferase 5)
- NPTX2 (neuronal pentraxin 2)
- IGFBP7 (insulin like growth factor binding protein 7)
- TKT (transketolase)
- RHOA (ras homolog family member A)
- ENO1 (enolase 1)
- VCAN (versican)
- ASNS (asparagine synthetase (glutamine-hydrolyzing))
- CAPZB (capping actin protein of muscle Z-line subunit beta)
- HSPB1 (heat shock protein family B (small) member 1)
- UQCR10 (ubiquinol-cytochrome c reductase, complex III subunit X)
- CAVIN1 (caveolae associated protein 1)
- PACSIN2 (protein kinase C and casein kinase substrate in neurons 2)
- COL6A2 (collagen type VI alpha 2 chain)
- CD14 (CD14 molecule)
- C1QA (complement C1q A chain)
- COL4A1 (collagen type IV alpha 1 chain)
- ACTB (actin beta)
- TUBA1A (tubulin alpha 1a)
- AKT1 (AKT serine/threonine kinase 1)
- LARP1 (La ribonucleoprotein 1, translational regulator)
- ST13 (ST13 Hsp70 interacting protein)
- MAFF (MAF bZIP transcription factor F)
- BASP1 (brain abundant membrane attached signal protein 1)
- PMP22 (peripheral myelin protein 22)
- RHOC (ras homolog family member C)
- CD81 (CD81 molecule)
- P4HB (prolyl 4-hydroxylase subunit beta)
- PDLIM2 (PDZ and LIM domain 2)
- HSP90AA1 (heat shock protein 90 alpha family class A member 1)
- BACE2 (beta-secretase 2)
- PLOD3 (procollagen-lysine,2-oxoglutarate 5-dioxygenase 3)
- TMED9 (transmembrane p24 trafficking protein 9)
- EIF5A (eukaryotic translation initiation factor 5A)
- MS4A4A (membrane spanning 4-domains A4A)
- PSMB2 (proteasome 20S subunit beta 2)
- NBL1 (NBL1, DAN family BMP antagonist)
- PHGDH (phosphoglycerate dehydrogenase)
- CDC25B (cell division cycle 25B)
- FAM114A1 (family with sequence similarity 114 member A1)
- PYCR1 (pyrroline-5-carboxylate reductase 1)
- AXL (AXL receptor tyrosine kinase)
- PPIB (peptidylprolyl isomerase B)
- NOL3 (nucleolar protein 3)
- LAPTM4B (lysosomal protein transmembrane 4 beta)
- KDELR2 (KDEL endoplasmic reticulum protein retention receptor 2)
- RNASE1 (ribonuclease A family member 1, pancreatic)
- PRSS23 (serine protease 23)
- SDC4 (syndecan 4)
- PSMA7 (proteasome 20S subunit alpha 7)
- COL1A1 (collagen type I alpha 1 chain)
- CD99 (CD99 molecule (Xg blood group))
- CD163 (CD163 molecule)
- TUBB (tubulin beta class I)
- UBE3C (ubiquitin protein ligase E3C)
- LAPTM5 (lysosomal protein transmembrane 5)
- YBX1 (Y-box binding protein 1)
- KRT81 (keratin 81)
- PSAP (prosaposin)
- RAB13 (RAB13, member RAS oncogene family)

Gene list: LJP005 HS578T 24H-LDN-193189-10
